Organism: Homo sapiens
Source: Enrichr library LINCS L1000 Chem Pert Consensus Sigs
Set type: genes differentially expressed after treatment with a drug or compound
Resource: https://maayanlab.cloud/sigcom-lincs/#/Download

Up-regulated or higher (249):
FGF9, MAN2A1, ZNF91, GRIA2, UCKL1, PINK1, KAZN, SMARCC2, ARID1A, FABP1, CRK, FZD2, PLXNB2, SMTN, IFI16, COL18A1, SLC2A5, DEFA5, NEFH, SPOCK1, ABCA8, TCEA2, SRSF4, SEC14L1, CAD,
NRXN3, PHIP, BIK, IGFBP5, LTBP3, TP53I3, PURA, MAP7, TRIM44, FERMT2, LPP, GPRC5A, KEAP1, CLCA4, PKM, MN1, MZB1, MLXIP, STEAP3, CDC42BPB, TPM2, CAMK2N1, MMP2, CDK2AP1, NACC2,
BTBD3, MYH11, FABP6, ERBB2, IL17RA, TAGLN, MSX1, HOXB7, NCOR2, NID1, HEPH, HOXB6, SON, CTPS1, MICAL2, FBLN2, ZC3H13, SLC38A2, SERPING1, PTTG1IP, ZFHX3, RTN4, IFITM2, MAGEA4, MT1M,
ACYP2, CUX1, LSS, SMAD3, SORBS2, STX16, PREB, REG1B, OBSL1, LMO2, REG1A, TSC22D2, CDKN1B, CEACAM5, ITGB4, PIEZO1, AKAP8L, SPEN, KLK3, MSL1, ATP2A2, PODXL, CLCA1, PRPSAP1, TLR4,
CASP10, SLC43A3, MT2A, PLA2G2A, ATP1A2, LMNB2, RGS13, GREB1, USP33, GTSE1, FBLN1, ST18, DACH1, EPHB2, CDC34, APPBP2, KCTD12, SPATA20, SIRPA, ACKR3, PSMB8, KMT2A, PRKAR2B, BPTF, DUOX2,
MT1X, RABEP2, KRT20, CSRP1, CFP, SPOP, PDE4A, SLCO1B3, PFKFB3, ITPRID2, ID3, ADM, APOB, CBX6, TNFAIP1, OLFM4, TMEM43, OSR2, CAMK2B, DUSP3, MT1H, FNBP1, HACD1, DPP8, L1CAM,
SLC30A1, ZBTB16, TNFAIP2, TAC1, KCND3, ITGA5, FBXO11, DST, ADCY9, CHN2, NNMT, TOB2, TGFB1, PXDN, ROCK2, TGM2, CENPE, MPRIP, ID1, RHOBTB3, CYP1B1, MT1HL1, RNH1, DIXDC1, UBR4,
RERE, REG3A, DDX17, NPY, CRISPLD2, AGT, SNRNP70, SMC1A, LRP4, NUP85, CDC25B, KIF20A, RHOB, KRT18, HIPK1, CSNK1E, CEBPB, CFD, MT1G, MXRA7, PCSK1, ARHGEF10L, CASP2, BID, TLE2,
MFAP5, BEX1, PLK2, NPY1R, PCP4, CEACAM6, SIDT2, KCNK3, TBC1D9B, EEF1A2, GNA11, GADD45B, CDX1, COL6A2, HOXC6, PSMD2, IFITM3, ZIC1, MAP3K5, FGFR3, ETS2, SGK1, HOOK2, AP2A2, CHGB,
FADS1, LGALS3BP, CDC42EP3, CALB1, FILIP1L, FAM168B, MT1E, AP3D1, ATP1B3, DEFA6, CST1, CLIP3, TLE1, PMP22, EPS8L2, AGTR1, PLXND1, NKX3-1, TNNT1, HSPB7, IGFBP6, MKNK2, GSTM3, ZNF512B

Down-regulated or lower (247):
A2M, ACAT1, AGA, AGPAT5, AIDA, AKR1B10, AMMECR1, ANG, ANXA10, ARHGAP25, ASNS, ATP5MC2, ATP6V1G1, B9D1, BACE2, BBOX1, BCHE, BET1, BNC2, BNIP3, BTG3, BTK, CALML3, CCL19, CCL20,
CCL4, CCR5, CCR7, CD200, CD34, CD48, CD52, CD53, CD59, CD69, CDH1, CDK1, CENPU, CETN2, CGRRF1, CHCHD7, CHI3L1, CHP1, CKS1B, CLEC7A, CNOT7, COG5, COL1A2, COL3A1, COMMD9,
CORO1A, CST6, CSTA, CTSC, CTSV, CXCL10, CXCL14, CXCL9, CYB5A, DAZAP2, DDX18, DDX3Y, DEFB1, DEGS1, DIO2, DSG1, DTL, EHD4, EIF1AY, ENC1, ENDOD1, ERGIC3, ESRP1, F2RL1, FAM162A,
FAM234B, FCGBP, FGA, FGG, FMO1, FRMD4A, FRZB, FZD6, GAL, GALNT11, GATM, GCA, GK, GLDC, GOLGA7, GOLM1, GPM6B, GPR65, GRB7, GSAP, GTPBP8, GUCY1A1, GUCY1B1, GUK1, GULP1,
GYPC, HAL, HEY1, HLA-DMA, HLA-DPA1, HLA-DPB1, HLA-DQA1, HLA-DQB2, HOPX, HOXA5, HPGD, HPGDS, HSPA4L, IDI1, IL17RB, IL2RB, IL2RG, IMPA2, ITM2A, KDM5D, KIAA0040, KIFAP3, KIT, LAMP2, LCMT1,
LGMN, LIF, LITAF, LMO4, LPAR6, LRIG1, LTB, LTF, LYN, LYPLA1, LYZ, MAPRE1, MBP, MEOX1, METRN, MGST3, MLF1, MORC4, MOXD1, MPC2, MSMO1, MTHFD2, MUC5AC, NCALD, NDUFA7,
NES, NFATC3, NIT2, NPC2, NPL, NPR3, NQO1, NVL, ODC1, OSBPL1A, OSER1, PCTP, PDZD2, PECR, PEG10, PHYH, PIK3CD, PIR, PLCXD1, PLEK, PLEKHF2, PLGRKT, POLE3, POSTN, PRDX4,
PRDX6, PRPS2, PRSS8, PTGER3, PTN, PTP4A1, PTTG1, RAD23B, RAMP1, RBM3, RGS1, RNASE1, RNASE6, RNASET2, RNF167, RPA3, RPS4Y1, RTN1, RUVBL1, S100A11, S100A14, SERPINI1, SFRP1, SH3BGRL, SHB,
SHTN1, SINHCAF, SLAMF1, SLC1A1, SMS, SMYD2, SPAG16, SPART, SPIB, SPINK1, SPINK5, SPRY4, SRI, SSR2, STAP1, STAU2, STXBP6, SUB1, SUCO, SULT1C2, TAGLN2, TCEAL9, TEX10, TIPRL, TMEM267,
TMEM38B, TMEM45A, TMT1A, TNFAIP8, TNIK, TOX3, TRPS1, TSPAN13, TSPAN6, TUBB2A, TUFT1, TXN, TXNIP, TYRP1, UBE2C, UBQLN2, UCHL1, UCP2, UGCG, UXS1, VCAM1, ZC2HC1A

Gene list: SA-1472655
